CPC020 A375 6H-BRD-K34332553-10.0
Homo sapiens, Enrichr library LINCS L1000 Chem Pert

Set type: genes differentially expressed after treatment with a drug or compound
Resource: https://clue.io/

Up-regulated or higher (13):
- ANKRD12 (ankyrin repeat domain 12)
- CEP76 (centrosomal protein 76)
- MVB12B (multivesicular body subunit 12B)
- PWP1 (PWP1 homolog, endonuclein)
- TBC1D1 (TBC1 domain family member 1)
- CFAP68 (cilia and flagella associated protein 68)
- ZZZ3 (zinc finger ZZ-type containing 3)
- GYG2 (glycogenin 2)
- DOCK6 (dedicator of cytokinesis 6)
- ERG (ETS transcription factor ERG)
- API5 (apoptosis inhibitor 5)
- ZZEF1 (zinc finger ZZ-type and EF-hand domain containing 1)
- EP300 (EP300 lysine acetyltransferase)

Down-regulated or lower (11):
- CCT8L2 (chaperonin containing TCP1 subunit 8 like 2)
- AP3S2 (adaptor related protein complex 3 subunit sigma 2)
- DUSP4 (dual specificity phosphatase 4)
- CCHCR1 (coiled-coil alpha-helical rod protein 1)
- DNAI2 (dynein axonemal intermediate chain 2)
- H4C4 (H4 clustered histone 4)
- CREB3L1 (cAMP responsive element binding protein 3 like 1)
- EHMT1 (euchromatic histone lysine methyltransferase 1)
- AOX1 (aldehyde oxidase 1)
- TJP1 (tight junction protein 1)
- COLGALT2 (collagen beta(1-O)galactosyltransferase 2)
